Organism: Homo sapiens
Source: Harmonizome dataset Tahoe Therapeutics Tahoe 100M Perturbation Atlas
Set type: drug perturbation
Association: gene-drug perturbation associations by differential expression of gene following drug perturbation
Measurement: gene expression by RNA-seq

Increased expression (100):
HSP90B1, CANX, PTMA, CALR, RPL19, ARGLU1, HSPA5, HNRNPU, SYNE2, RNF149, TM9SF2, MLPH, MYH9, P4HA1, ASPH, ATP2C2, GOLGB1, GNPDA1, APOL1, HNRNPA2B1, ATP1B1, KIF16B, PDIA4, HNRNPA1, ENO1,
ERCC5, SLC2A1, AGAP1, AHNAK, DSPP, QSOX1, SF3B2, AHI1, HYOU1, SCD, PDIA3, OGA, TPT1, KRT19, NFE2L1, PFKP, GOLGA2, LASP1, TMSB4X, FDPS, PLOD2, NAP1L1, MAP4K4, CHD3, HLA-E,
HSP90AB1, STYXL2, PTGR1, APOL2, RBM26, EGLN3, NPSR1, ANXA4, CSTPP1, PFKFB3, HSP90AA1, DNAJC5, FKBP9, MCTP2, CTNND1, RPL7L1, ZKSCAN1, PCK1, ACIN1, FAT1, ESRP1, PPP1R15A, TRPM7, CMIP, NPM1,
MYO10, UACA, BACE2, FNDC3B, OARD1, RAD23B, RSRP1, ANP32A, DDIT4, RFLNA, ESYT2, IGFBP3, COPG1, APLP2, OS9, TPM3, B4GALT5, TRIO, ANP32B, NDRG1, SRRM2, GIGYF2, SET, UGT1A6, PLIN2

Decreased expression (100):
- EGR1 (early growth response 1)
- GAPDH (glyceraldehyde-3-phosphate dehydrogenase)
- LMO7 (LIM domain 7)
- MYO1E (myosin IE)
- ANXA2 (annexin A2)
- LCN2 (lipocalin 2)
- C6orf132 (chromosome 6 open reading frame 132)
- EZR (ezrin)
- MACC1 (MET transcriptional regulator MACC1)
- IRF1 (interferon regulatory factor 1)
- B2M (beta-2-microglobulin)
- CCNL1 (cyclin L1)
- VCL (vinculin)
- BTBD9 (BTB domain containing 9)
- VMP1 (vacuole membrane protein 1)
- ERBIN (erbb2 interacting protein)
- LRCH1 (leucine rich repeats and calponin homology domain containing 1)
- AREG (amphiregulin)
- RAB7A (RAB7A, member RAS oncogene family)
- TSC22D1 (TSC22 domain family member 1)
- TJP1 (tight junction protein 1)
- LOC102724023 (glutamine amidotransferase class 1 domain containing 3B)
- SPTBN1 (spectrin beta, non-erythrocytic 1)
- EPS8 (EGFR pathway substrate 8, signaling adaptor)
- STAT3 (signal transducer and activator of transcription 3)
- NFKBIZ (NFKB inhibitor zeta)
- GPRC5A (G protein-coupled receptor class C group 5 member A)
- RUNX1 (RUNX family transcription factor 1)
- SLC12A2 (solute carrier family 12 member 2)
- STK24 (serine/threonine kinase 24)
- CLDN4 (claudin 4)
- TNFRSF10B (TNF receptor superfamily member 10b)
- JUN (Jun proto-oncogene, AP-1 transcription factor subunit)
- NAMPT (nicotinamide phosphoribosyltransferase)
- NCKAP5 (NCK associated protein 5)
- NCOA7 (nuclear receptor coactivator 7)
- TNFRSF21 (TNF receptor superfamily member 21)
- STAT1 (signal transducer and activator of transcription 1)
- PLSCR1 (phospholipid scramblase 1)
- RIGI (RNA sensor RIG-I)
- CTNNB1 (catenin beta 1)
- ERN1 (endoplasmic reticulum to nucleus signaling 1)
- PERP (p53 apoptosis effector related to PMP22)
- MUC13 (mucin 13, cell surface associated)
- PAN3 (poly(A) specific ribonuclease subunit PAN3)
- MX2 (MX dynamin like GTPase 2)
- POTEF (POTE ankyrin domain family member F)
- CPEB4 (cytoplasmic polyadenylation element binding protein 4)
- ELF3 (E74 like ETS transcription factor 3)
- YWHAZ (tyrosine 3-monooxygenase/tryptophan 5-monooxygenase activation protein zeta)
- FOS (Fos proto-oncogene, AP-1 transcription factor subunit)
- ITPKC (inositol-trisphosphate 3-kinase C)
- BLZF1 (basic leucine zipper nuclear factor 1)
- PTBP3 (polypyrimidine tract binding protein 3)
- GFPT1 (glutamine--fructose-6-phosphate transaminase 1)
- CXCL8 (C-X-C motif chemokine ligand 8)
- SEC31A (SEC31 homolog A, COPII component)
- CST3 (cystatin C)
- UBR1 (ubiquitin protein ligase E3 component n-recognin 1)
- BPTF (bromodomain PHD finger transcription factor)
- SQSTM1 (sequestosome 1)
- UBE2D3 (ubiquitin conjugating enzyme E2 D3)
- SDC4 (syndecan 4)
- NEBL (nebulette)
- INTS6 (integrator complex subunit 6)
- FUS (FUS DNA/RNA binding protein)
- LOC112694756 (uncharaterized LOC112694756)
- EFNB2 (ephrin B2)
- CYP3A5 (cytochrome P450 family 3 subfamily A member 5)
- ACTG1 (actin gamma 1)
- FTL (ferritin light chain)
- SPRED2 (sprouty related EVH1 domain containing 2)
- SP100 (SP100 nuclear body protein)
- IRS2 (insulin receptor substrate 2)
- KIAA1217 (KIAA1217)
- EXT1 (exostosin glycosyltransferase 1)
- EPSTI1 (epithelial stromal interaction 1)
- RPL35A (ribosomal protein L35a)
- ZNF207 (zinc finger protein 207)
- MEIS2 (Meis homeobox 2)
- ST14 (ST14 transmembrane serine protease matriptase)
- CALU (calumenin)
- RHOBTB3 (Rho related BTB domain containing 3)
- N4BP2L2 (NEDD4 binding protein 2 like 2)
- TMC5 (transmembrane channel like 5)
- FOSL1 (FOS like 1, AP-1 transcription factor subunit)
- NT5C2 (5'-nucleotidase, cytosolic II)
- TM4SF1 (transmembrane 4 L six family member 1)
- SPINT1 (serine peptidase inhibitor, Kunitz type 1)
- IFI6 (interferon alpha inducible protein 6)
- TC2N (tandem C2 domains, nuclear)
- ZSWIM6 (zinc finger SWIM-type containing 6)
- P4HB (prolyl 4-hydroxylase subunit beta)
- MCTP1 (multiple C2 and transmembrane domain containing 1)
- ARIH1 (ariadne RBR E3 ubiquitin protein ligase 1)
- BRD2 (bromodomain containing 2)
- SHB (SH2 domain containing adaptor protein B)
- TRIM25 (tripartite motif containing 25)
- HLA-B (major histocompatibility complex, class I, B)
- MAP7 (microtubule associated protein 7)

Gene list: Belumosudil_COLO 205
Belumosudil perturbation in COLO 205 cell line (Tahoe Therapeutics)
